BD-84-ZR31_0.01uM
Homo sapiens, Harmonizome dataset NIBR DRUG-seq U2OS MoA Box Gene Expression Profiles

Dose=0.01uM, (1S,2S,5S,8R,9S,10S,11R,15S)-9,10,15,18-tetrahydroxy-12,12-dimethyl-6-methylidene-17-oxapentacyclo[7.6.2.15,8.01,11.02,8]octadecan-7-one targeting NLRP3 (Novartis, 124220043)

Link: https://pubchem.ncbi.nlm.nih.gov/compound/124220043
Set type: drug perturbation
Association: gene-drug perturbation associations by differential expression of gene following drug perturbation
Measurement: gene expression by RNA-seq

Increased expression (29):
ANXA2, FAU, MYL12B, RPL31, LGALS1, NDUFB11, PLIN5, TMEM258, RPLP2, COX4I1, GGT1, RPL7A, RPL19, RNF181, CDC20, RPS17, UXT, PPDPF, PSMB6, RPL12, ATP5PO, NDUFB9, RPL41, TUBA1B, NDUFB6,
RPS8, ATP6V0B, S100A6, UBA52

Decreased expression (6):
- PPP2R1A (protein phosphatase 2 scaffold subunit Aalpha)
- VPS72 (vacuolar protein sorting 72 homolog)
- BRD3 (bromodomain containing 3)
- EEF2 (eukaryotic translation elongation factor 2)
- SPARC (secreted protein acidic and cysteine rich)
- ATP6V0C (ATPase H+ transporting V0 subunit c)
